Exalamide
Homo sapiens, Enrichr library LINCS L1000 Chem Pert Consensus Sigs

Set type: genes differentially expressed after treatment with a drug or compound
Resource: https://maayanlab.cloud/sigcom-lincs/#/Download

Up-regulated or higher (246):
ACACA, ACTA1, ACTB, ADAR, AGAP1, AGR2, AK4, AKR7A2, ALDH3B2, ALOX5, ARNT2, ARPC1A, ASAP2, ASPM, ATP1A2, ATP9A, AURKB, AUTS2, BAMBI, BARD1, BASP1, BCAT1, BHLHE41, BPI, BST2,
BTBD3, BTK, BUB1, CALB2, CAPN3, CBS, CCNF, CCT5, CD19, CDA, CDC20, CDCA4, CDK16, CEACAM8, CHAC1, CHST15, CHST2, CKM, CLDN10, CLGN, COL16A1, COL1A2, COL6A1, COQ8A, CPE,
CRCT1, CRISP3, CRISPLD2, CSE1L, CSRP2, CSTB, CX3CR1, DCLRE1C, DCP2, DDR2, DEFA4, DHCR7, DHRS2, DLD, DLGAP5, DLK1, DMXL2, DNAAF5, DNAJA1, DNAJA3, DNAJB6, DYNC1H1, E2F2, ECM1, EEF1A2,
EIF3B, ELANE, ESPL1, FDPS, FGFR3, FKBP4, G0S2, GABRE, GALNT7, GPD1L, GPER1, GPI, GSTM3, GYG2, HJURP, HK2, HMGN3, HNRNPA1, HNRNPU, HSP90AA1, HUWE1, IDH1, IFRD2, IGF2BP3, IGHMBP2,
IGLL1, IL1RN, IMPDH1, IRAK1, ITGAM, KAZN, KDM1A, KDM3A, KIF18B, KIF4A, KLHL41, KLHL9, KLK11, LAPTM4B, LARP1, LGALS3BP, LRRC17, LSS, LTF, LUC7L3, LYPD1, MAGEA1, MAGEA12, MAGEA3, MAGEA4,
MAGEA6, MATN2, MBOAT2, MCM10, MCM3, MDK, MECOM, MELK, MGAM, MID1IP1, MKI67, MKNK2, MMP2, MN1, MSH6, MXI1, MYBPC1, MYBPC2, MYH2, MYL2, NADK, NASP, NCAPG, NEFH, NET1,
NKTR, NLRP2, NMI, NOP56, NPIPA1, NPY, NUCLEOLIN, OGT, PAPOLA, PARP12, PAX5, PBX3, PCOLCE2, PDIA6, PDXK, PFAS, PFKFB3, PFKM, PGD, PLBD1, PLCB3, PLCB4, POLR2I, POLR3G, POU4F1,
PPBP, PPM1H, PPP1R1A, PRAME, PRTN3, PSCA, PTP4A3, PXDN, QPRT, RAB5B, RAN, RANBP1, RBP1, RGS4, RHOBTB3, RNASET2, ROBO1, RPN2, RRAGD, S100A12, S100P, SCD, SCG2, SERBP1, SERHL2,
SERPINB3, SH3BGRL, SKP2, SLC24A3, SLC2A1, SLC2A5, SLC35E2B, SLC37A4, SLF2, SMC1A, SNAP25, SOBP, SORD, SPRR3, STAR, STC2, SYNM, TALDO1, TBC1D16, TBL1X, TCTA, TFF2, TFF3, TIMCC, TMEM164,
TPD52, TRAF3, TRIB2, TTC3, TTC39A, TTLL12, TTN, TUBB2B, TUG1, TYMS, UBA1, UNC13B, UPF3B, VCL, VDAC1, VPREB1, WASHC4, XPO1, XRCC5, YWHAQ, ZNF185

Down-regulated or lower (243):
TNFAIP3, TIMP3, SFTPD, GADD45A, MS4A4A, FDX1, KLF9, KRT10, RND3, FGF7, EIF1AY, TCEAL1, SLC35A3, SKAP1, DGKA, FEZ1, HPGDS, P4HTM, SPTSSA, SLAMF7, CCN2, IL6, TSPAN31, GADD45G, ATF3,
HSD17B6, TIMM22, MRPL13, RNH1, TGFBR2, KRT8, LITAF, CCL19, MAFF, ITK, CLCA1, FST, FCER1A, FPR3, CLDND1, CD52, BTG3, RBKS, GAS6, RGCC, EMP1, MT1G, CD3D, PRKCQ, EAPP,
ATP6V0E2, TNC, LTB, CAPN1, PPP1R15A, BAD, RGS10, RAB11FIP2, CD3E, SGK1, RIPOR2, PHLDA2, CD200, ANXA1, MYO1B, BBIP1, CRIP1, PDP1, GNA14, DIPK1A, PKIG, MT1E, SFN, TPSAB1, DSP,
CXCL8, ETHE1, CREM, LPXN, TPSB2, TMEM158, TLK2, PHACTR2, EFNA1, SGCB, STK38L, CEMIP, GPR183, TSPAN4, SLC25A14, CYP1A1, ZNF277, ITGB2, TRAPPC3, CGRRF1, THAP10, PDLIM2, CPA3, RHOC, SLA,
HLA-DQA1, MCOLN1, SDC2, S1PR1, ASPN, SLC34A2, ADAMDEC1, SOSTDC1, APH1B, BCAS2, VAMP8, DMAC2L, HPGD, LACTB2, SLC25A38, PRELP, TNFRSF12A, ABCB1, CTSH, SRGN, CRIP2, TFPI, SAT1, NNMT, RAB32,
ADGRF5, DYRK3, METRN, AHR, SELL, DAB2, SERPINE1, CD27, LYRM4, IL7R, SYBU, MT1X, MAOA, P2RY14, TMEM204, DNASE1L3, PLPP1, ISCA1, CIAO3, PERP, CNIH1, CCDC59, DDX3Y, MMP7, THBS1,
PON3, ZBTB38, RSL24D1, PTGS2, ZG16, CA4, BTG1, DNAJB9, RGS1, DUSP1, MAL, SLC1A1, MRPL33, RNASE6, MSRA, IGFBP4, DEGS1, PEA15, ADH1B, KDM5D, DHRS7, FCGBP, COL4A2, EPS8, RASGRP1,
PXDC1, CYP4B1, CD48, KLF6, CD55, PTS, GRAMD2B, INHBA, ESR1, HERPUD1, GRB7, GREM1, EDNRB, FIS1, MT1F, CAMK2N1, GOLT1B, ACOT9, FYB1, SCGB1A1, RPS4Y1, C4BPA, NKX2-1, SMPDL3A, SIK1,
ZNF226, NAT1, CXCL2, TOB1, CD2, GPR171, ACOT13, MFAP5, SFTPC, GGH, MUC2, NFATC1, STK17A, CLDN8, NT5E, ARHGEF3, SLCO2A1, CD69, TAGLN2, KRT6A, CCDC91, R3HDM4, ZCCHC10, GSDMB, NDRG2,
S100A10, EMX2, PLSCR4, TLE5, NEDD9, MAGEH1, AREG, TEK, CCR7, LTBP2, ITGBL1, PDE2A, CCN1, CHRDL1, KLRB1, JCHAIN, IL18, RBM7
